Organism: Homo sapiens
Source: Harmonizome dataset Carcinogenome Chemical Perturbation Carcinogenicity Signatures
Set type: small molecule perturbation
Association: gene-small molecule perturbation associations by differential expression of gene following small molecule perturbation
Measurement: gene expression by L1000 assay

Increased expression (130):
PRKCD, FOXO4, RPS6KA1, TIMP2, HSPA1A, ALDOC, PLA2G15, NOTCH1, ALAS1, STX1A, CCND3, PLCB3, PLS1, CGRRF1, CORO1A, PTPN1, GPATCH8, STXBP1, TBPL1, TBC1D10C, MCOLN1, GNAI2, CDK7, BLCAP, SLC2A6,
ST3GAL5, TRAK2, DNAJB1, BAG3, ICAM1, UBE2A, UBE2L6, GLRX, PNKP, HERC6, BNIP3L, DYRK3, GPR162, MELK, SNAP25, CYTH1, KIF14, RMC1, KIN, SCPEP1, NUP133, POLG2, WDR37, MVP, NCOA3,
HMG20B, PDE6D, PSMB8, SHC1, LSR, DYNLT3, TCEA2, LPAR2, MAP7, NT5C2, MNAT1, ZDHHC6, FZD7, PRPF38B, DUSP14, ARFIP2, PORCN, CFAP20, WDR19, ORMDL2, STUB1, RND1, ALDH7A1, MDH1, TESK2,
PEX11B, BMPR1A, ATG2A, SHOC2, TREM1, IFT52, SLC25A44, MAP3K3, NAP1L3, AAMDC, TSC22D4, TIPARP, FCHO1, IDI1, HIBCH, SHFL, RRS1, ADIPOR1, DPF1, SMARCD3, ARAP1, TM7SF2, INPPL1, SLC27A3, HMOX1,
SOBP, PIAS3, TMEM231, HSPA1B, LOC124900388, DZANK1, TRPS1, BIN3, RUBCN, LONP2, EFNA3, ELAVL3, SNAI1, KIFC3, RAB11FIP1, RRAGC, CDKN2D, CALM1, PLCH2, NDUFB3, SUOX, SFTPB, DYNC2I1, EPHB3, HAND2,
CYP2A13, ID2, UPF2, UNC93B1, PIK3R4

Decreased expression (139):
- ISOC1 (isochorismatase domain containing 1)
- CD320 (CD320 molecule)
- CCNB2 (cyclin B2)
- KEAP1 (kelch like ECH associated protein 1)
- TRIB3 (tribbles pseudokinase 3)
- MYC (MYC proto-oncogene, bHLH transcription factor)
- SUV39H1 (SUV39H1 histone lysine methyltransferase)
- TCERG1 (transcription elongation regulator 1)
- TIMM9 (translocase of inner mitochondrial membrane 9)
- SPAG4 (sperm associated antigen 4)
- TLCD3A (TLC domain containing 3A)
- GTPBP8 (GTP binding protein 8)
- CCDC86 (coiled-coil domain containing 86)
- GRWD1 (glutamate rich WD repeat containing 1)
- SLC35F2 (solute carrier family 35 member F2)
- RPP38 (ribonuclease P/MRP subunit p38)
- SLC7A5 (solute carrier family 7 member 5)
- DSG2 (desmoglein 2)
- FOSL1 (FOS like 1, AP-1 transcription factor subunit)
- POLR2I (RNA polymerase II subunit I)
- DCK (deoxycytidine kinase)
- C2CD5 (C2 calcium dependent domain containing 5)
- BIRC2 (baculoviral IAP repeat containing 2)
- CDKN1B (cyclin dependent kinase inhibitor 1B)
- DNTTIP2 (deoxynucleotidyltransferase terminal interacting protein 2)
- TRIM13 (tripartite motif containing 13)
- SLC35A1 (solute carrier family 35 member A1)
- NR2F6 (nuclear receptor subfamily 2 group F member 6)
- ST6GALNAC2 (ST6 N-acetylgalactosaminide alpha-2,6-sialyltransferase 2)
- MRM3 (mitochondrial rRNA methyltransferase 3)
- EXOSC8 (exosome component 8)
- IARS2 (isoleucyl-tRNA synthetase 2, mitochondrial)
- YARS2 (tyrosyl-tRNA synthetase 2)
- TEAD4 (TEA domain transcription factor 4)
- PMM2 (phosphomannomutase 2)
- MAPK1IP1L (mitogen-activated protein kinase 1 interacting protein 1 like)
- TIMCC (TIM double twin CX3C motif chaperone)
- TUBGCP5 (tubulin gamma complex component 5)
- AKAP8 (A-kinase anchoring protein 8)
- LDHD (lactate dehydrogenase D)
- NUP54 (nucleoporin 54)
- RAB11FIP2 (RAB11 family interacting protein 2)
- MAPK13 (mitogen-activated protein kinase 13)
- PPP2R3C (protein phosphatase 2 regulatory subunit B''gamma)
- USP22 (ubiquitin specific peptidase 22)
- NFE2L2 (NFE2 like bZIP transcription factor 2)
- BYSL (bystin like)
- NUP62 (nucleoporin 62)
- CD58 (CD58 molecule)
- PSMD8 (proteasome 26S subunit, non-ATPase 8)
- LRRC41 (leucine rich repeat containing 41)
- THAP7 (THAP domain containing 7)
- PARP2 (poly(ADP-ribose) polymerase 2)
- ELSPBP1 (epididymal sperm binding protein 1)
- CTCF (CCCTC-binding factor)
- TCEAL4 (transcription elongation factor A like 4)
- FOXM1 (forkhead box M1)
- OIP5 (Opa interacting protein 5)
- CYREN (cell cycle regulator of NHEJ)
- FAM174C (family with sequence similarity 174 member C)
- STARD13 (StAR related lipid transfer domain containing 13)
- ZNF146 (zinc finger protein 146)
- YJU2 (YJU2 splicing factor homolog)
- IBSP (integrin binding sialoprotein)
- IGHMBP2 (immunoglobulin mu DNA binding protein 2)
- NLE1 (notchless homolog 1)
- PAK1IP1 (PAK1 interacting protein 1)
- PTPN12 (protein tyrosine phosphatase non-receptor type 12)
- NSMAF (neutral sphingomyelinase activation associated factor)
- ALG12 (ALG12 alpha-1,6-mannosyltransferase)
- ANKRD40 (ankyrin repeat domain 40)
- YEATS4 (YEATS domain containing 4)
- XPOT (exportin for tRNA)
- DERL1 (derlin 1)
- HACD3 (3-hydroxyacyl-CoA dehydratase 3)
- TXLNA (taxilin alpha)
- SMNDC1 (survival motor neuron domain containing 1)
- ABHD14A (abhydrolase domain containing 14A)
- DNMT1 (DNA methyltransferase 1)
- MRTO4 (MRT4 homolog, ribosome maturation factor)
- PRPF4 (pre-mRNA splicing tri-snRNP complex factor PRPF4)
- DPM2 (dolichyl-phosphate mannosyltransferase subunit 2, regulatory)
- UBQLN2 (ubiquilin 2)
- CPAP (centrosome assembly and centriole elongation protein)
- TGFBR2 (transforming growth factor beta receptor 2)
- NFKBIA (NFKB inhibitor alpha)
- NUSAP1 (nucleolar and spindle associated protein 1)
- LCMT2 (leucine carboxyl methyltransferase 2)
- WDR43 (WD repeat domain 43)
- SPAG7 (sperm associated antigen 7)
- MRPL57 (mitochondrial ribosomal protein L57)
- CCNA2 (cyclin A2)
- NDUFA7 (NADH:ubiquinone oxidoreductase subunit A7)
- POLR3E (RNA polymerase III subunit E)
- SLC25A46 (solute carrier family 25 member 46)
- LARS1 (leucyl-tRNA synthetase 1)
- HNRNPA2B1 (heterogeneous nuclear ribonucleoprotein A2/B1)
- CCDC59 (coiled-coil domain containing 59)
- MSH6 (mutS homolog 6)
- IL4R (interleukin 4 receptor)
- CDCA3 (cell division cycle associated 3)
- UBIAD1 (UbiA prenyltransferase domain containing 1)
- MRPL11 (mitochondrial ribosomal protein L11)
- LSM5 (LSM5 homolog, U6 small nuclear RNA and mRNA degradation associated)
- RDH14 (retinol dehydrogenase 14)
- UFM1 (ubiquitin fold modifier 1)
- CLDND1 (claudin domain containing 1)
- RAB43 (RAB43, member RAS oncogene family)
- TRMO (tRNA methyltransferase O)
- TIPIN (TIMELESS interacting protein)
- CEBPG (CCAAT enhancer binding protein gamma)
- KHDC4 (KH domain containing 4, pre-mRNA splicing factor)
- ANO3 (anoctamin 3)
- ICE2 (interactor of little elongation complex ELL subunit 2)
- LANCL2 (LanC like glutathione S-transferase 2)
- BRCA1 (BRCA1 DNA repair associated)
- ALG5 (ALG5 dolichyl-phosphate beta-glucosyltransferase)
- IARS1 (isoleucyl-tRNA synthetase 1)
- PLK1 (polo like kinase 1)
- ACOD1 (aconitate decarboxylase 1)
- SLC7A11 (solute carrier family 7 member 11)
- DEAF1 (DEAF1 transcription factor)
- DNAJC2 (DnaJ heat shock protein family (Hsp40) member C2)
- GEMIN4 (gem nuclear organelle associated protein 4)
- LRRC47 (leucine rich repeat containing 47)
- PAGR1 (PAXIP1 associated glutamate rich protein 1)
- PSMC1 (proteasome 26S subunit, ATPase 1)
- SIAH1 (siah E3 ubiquitin protein ligase 1)
- TSTD2 (thiosulfate sulfurtransferase like domain containing 2)
- NOL11 (nucleolar protein 11)
- PDZD8 (PDZ domain containing 8)
- PES1 (pescadillo ribosomal biogenesis factor 1)
- PRDX4 (peroxiredoxin 4)
- CCDC51 (coiled-coil domain containing 51)
- COA3 (cytochrome c oxidase assembly factor 3)
- KITLG (KIT ligand)
- ZHX2 (zinc fingers and homeoboxes 2)
- TMEM39B (transmembrane protein 39B)
- XPNPEP3 (X-prolyl aminopeptidase 3)

Gene list: CRCGN014_HEPG2_3H:L05
vorinostat 20.0 um perturbation at 3 h in HEPG2 (Carcinogenome)
